Set: CPC003 PC3 24H-brl 37344, sodium salt-10.0
Species: Homo sapiens
Database: Enrichr library LINCS L1000 Chem Pert
Set type: genes differentially expressed after treatment with a drug or compound
Resource: https://clue.io/

Up-regulated or higher (16):
AKR1C1, AMDHD2, ARHGAP28, ATP6V1E1, CACNA1D, CCDC144A, CLEC16A, CNOT7, DDR2, DHTKD1, INTS9, NCR1, NRXN3, POLR2I, TM9SF3, ZBTB3

Down-regulated or lower (17):
- BFAR (bifunctional apoptosis regulator)
- DLEC1 (DLEC1 cilia and flagella associated protein)
- SLC5A6 (solute carrier family 5 member 6)
- GUF1 (GTP binding elongation factor GUF1)
- ZNF329 (zinc finger protein 329)
- SLC4A5 (solute carrier family 4 member 5)
- ALOX5AP (arachidonate 5-lipoxygenase activating protein)
- P2RY14 (purinergic receptor P2Y14)
- RBCK1 (RANBP2-type and C3HC4-type zinc finger containing 1)
- AP1M2 (adaptor related protein complex 1 subunit mu 2)
- CCDC92 (coiled-coil domain containing 92)
- NUP188 (nucleoporin 188)
- LAMB4 (laminin subunit beta 4)
- HAVCR1 (hepatitis A virus cellular receptor 1)
- PPIB (peptidylprolyl isomerase B)
- DOCK6 (dedicator of cytokinesis 6)
- ADRB3 (adrenoceptor beta 3)
